# SA-424763

Organism: Homo sapiens
Source: Enrichr library LINCS L1000 Chem Pert Consensus Sigs
Set type: genes differentially expressed after treatment with a drug or compound
Resource: https://maayanlab.cloud/sigcom-lincs/#/Download

Up-regulated or higher (245):
ABCA8, ACTA1, ADAMTS1, ADCY9, AGR2, AKR7A2, APOBEC3B, APOD, ARHGDIB, ARL6IP5, ARMCX2, ARMCX6, ATP10D, ATP2B4, ATP8A1, ATP8A2, ATP8B4, AURKA, BEX3, BZW2, CACNA1D, CADM1, CAMK2N1, CAPZB, CARHSP1,
CASP1, CCDC47, CCL19, CCL5, CCND2, CCR5, CD63, CD8A, CDC20, CELF2, CENPU, CGA, CHGB, CHRNA1, CILP, CLEC2B, CLIC2, CLIC4, CLTC, COBLL1, COG2, COL4A5, COMMD8, COPB2, CPA3,
CPB1, CPE, CREB3L2, CRK, CSF1R, CST7, CTBP2, CTSC, CTSG, CX3CR1, CXCL12, CXCL13, CXCL14, CXCL6, CXCL9, DAB2, DHRS2, DLD, DLK1, DNAJA3, DSG3, DUT, EFHD1, EFHD2, EGR3,
ENC1, F13A1, FABP4, FGF13, FGFBP1, FHL1, FILIP1L, FN1, FST, FSTL1, FUT8, GALNT7, GANAB, GASK1B, GNA15, GNAS, GNLY, GPR171, GSTM3, GTF2H5, GUCY1A1, GUSB, GZMA, GZMB, GZMH,
GZMK, HBB, HIRA, HMG20B, HMMR, HOPX, HOXC6, HPRT1, HSPA6, IKBKE, IKZF1, IL10RA, IL18, IL2RB, IL32, ING2, JARID2, JCHAIN, JPT1, KIF20A, KIT, KLRD1, KLRK1, KPNA2, LAIR2,
LAMB1, LGALS1, LMNB2, LMO4, LRP2, LRRC17, LSM7, LYZ, MAF, MAFB, MAN2A1, MAP4K1, MAP7, MCM3, MCUB, MED13L, MEX3D, MGAT2, MGP, MMD, MRPL24, MRPL3, MXRA5, MYH11, MYO1F,
NCKAP1L, NHERF1, NKG7, NOTCH2NLA, NOVA1, NPRL2, NPY1R, NR2F2, NRGN, NRIP1, NUP85, NUSAP1, OLFM1, PAN2, PBX1, PCCB, PCGF3, PCLAF, PCNA, PDGFD, PDLIM3, PEG3, PGBD5, PIN4, PLAAT3,
PLAAT4, PLXNC1, PPA2, PRF1, PRKAR2B, PRR11, PTGER4, PTTG1, RAD23B, RAP1GAP2, RBPMS, REEP5, REXO2, RFC2, RNASE1, RNF167, S100A8, SC5D, SCGB2A2, SEL1L3, SELENOP, SERPINE2, SHB, SLC39A6, SLN,
SOBP, SPINK2, SPINK4, SRSF1, ST6GALNAC5, STX8, SULT1C2, SUPV3L1, TACC3, TACSTD2, TARP, TCN1, TFF1, TGFBR2, TGFBR3, THBS2, THBS4, TIMM8B, TLE4, TLR4, TMEM126B, TNC, TNKS2, TOPBP1, TPD52L1,
TPSAB1, TPSB2, TRAPPC3, TSPAN12, TSPAN13, TSPAN32, TTC19, TTN, TXNDC9, UGT2B15, UGT2B17, VCAM1, VTCN1, WIPI1, XCL1, ZBTB20, ZBTB38, ZNF721, ZW10, ZWINT

Down-regulated or lower (246):
ABCG2, ACOX2, ACTA2, AEBP1, AGPAT5, AHCY, ALDH3B1, ALDH5A1, ANPEP, ANXA1, AOC1, AOPEP, ARHGEF4, ARL4A, ATF4, ATG9A, ATP1A2, AZIN1, BAALC, BBOF1, BPIFA1, CANX, CAPNS1, CCDC170, CCDC86,
CCL20, CCN2, CD44, CDH1, CDH2, CDHR5, CDKN1A, CEMIP, CETN2, CFAP45, CGRRF1, CIAO3, CIB2, CLDN10, CLGN, CNDP2, CNN3, COBL, COL11A1, COMP, COPS2, COXFA4L2, CSRP2, CTNNB1, CTSZ,
DDIT4, DDX3Y, DHRS3, DIPK1A, DMD, DNAI2, DRC9, EAPP, EIF1AY, EIF2AK2, ENO2, EPHB2, EPYC, ETV5, EYA2, FABP7, FAIM2, FAM107A, FERMT2, FGF2, FKBP1B, FLOT1, FOLR1, FOS, FOSB,
FOXJ1, FTH1, FZD10, FZD6, GCLM, GDF15, GMPR, GPI, GRAMD1C, GRAMD2B, GSTP1, GUK1, HBS1L, HERC5, HERC6, HLA-DQA1, HMGA1, HOXB6, HSF2, HSPA2, HSPA4, HSPD1, HSPH1, ID3, IER5,
IFI27, IFI44, IFI44L, IFI6, IFIH1, IFIT1, IFITM1, IFRD1, INSR, IRF7, ISG15, ISG20, ITM2C, IVNS1ABP, KDM5D, KLK10, KLK11, KLK6, KRT14, LAMP3, LGMN, LIN37, LOX, LYPD1, LZTFL1,
MALL, MATN2, MBOAT7, MDK, MGLL, MLF1, MME, MRPL44, MSMB, MSX1, MT1G, MT1HL1, MT1M, MT1X, MT2A, MUC16, MUC4, MUC5B, MX1, MX2, NIP7, NOTCH3, NPR2, NQO1, NR2F6,
NT5E, NUTF2, OAS2, OAS3, PALMD, PCGF2, PCOLCE2, PECR, PELO, PENK, PER2, PIR, PLA2G15, PLAC8, PLEK2, PLEKHB1, PLK2, PLPP2, PLPP3, POLR2I, PPP1CB, PPP1R15A, PRSS12, PSEN1, PSMD2,
PSPH, PTEN, PTP4A3, PUF60, RAD54B, RBM39, RCAN1, RGCC, RNASET2, RPIA, RPS4Y1, RRAD, RSAD2, RUBCNL, S100B, SCGB2A1, SELENOW, SERINC5, SERPINA5, SERPINB9, SLC14A1, SLC16A1, SLC22A4, SLC30A1, SLC35A2,
SLC39A4, SLC48A1, SMAD6, SOD1, SORBS3, SOX17, SPAG1, SPRED2, SPRY2, SPRY4, ST3GAL5, STATH, STK24, SYBU, TAF1A, TBXA2R, TFRC, TGFA, TGM2, TMBIM1, TMC5, TMEM231, TMEM38B, TNIP1, TNS1,
TOMM20, TP53I3, TPM2, TPPP3, TRAF3IP2, TRIB2, TSC22D3, TSPAN7, TTYH1, TUBA4B, TUBB2A, UBQLN2, UNC119B, USP6NL, VEGFA, WFDC2, ZBBX, ZBTB18, ZNF281, ZNF580, ZNF586
